Gene set: Dmd Deficiency mouse GSE1025 sample 925
Species: Mus musculus
Database: Enrichr library Gene Perturbations from GEO
Study: GSE1025
Set type: genes differentially expressed after knockdown, knockout, mutation or overexpression of the named gene
Resource: http://www.ncbi.nlm.nih.gov/geo/

Up-regulated or higher (278):
Aamdc, Abracl, Acaa2, Aco2, Actc1, Actg1, Actn3, Actr3, Ahnak, Akr1a1, Akr1b8, Anapc5, Angptl2, Ank1, Ankrd1, Anp32b, Anxa1, Anxa11, Anxa2, Anxa4, Anxa5, Apoe, App, Arf1, Arl2bp,
Arl6ip5, Arpc2, Atp5if1, Atp5mk, Bgn, Bin1, Brk1, C1qa, C1qb, C1qc, Ca3, Cacng1, Capns1, Cav3, Ccl2, Ccl8, Ccl9, Cd53, Cd63, Cd74, Cd81, Cd9, Cdkn1c, Cebpd, Chd4,
Chrna1, Chrnb1, Ckm, Cltc, Clu, Col1a1, Col1a2, Col3a1, Col4a1, Col5a2, Col6a1, Col6a2, Col6a3, Cox6c, Cox7c, Cpe, Csnk1a1, Cstb, Ctsb, Ctsk, Ctsl, Ctss, Ctsz, Cyb5r3, Cyba,
Dnaaf10, Dnase1l1, Dusp1, Dynll1, Eef1a1, Eef1a2, Eif3j1, Eif4a2, Eif4g3, Emp1, Eno1b, Fbln2, Flot1, Flot2, Fos, Fscn1, Fth1, Ftl1-ps2, Gadd45a, Gamt, Gatm, Gdi2, Gm10845, Gm11353, Gm11847,
Gm15772, Gm4983, Gm6570, Gnai2, Gng5, Gpc1, Gstm1, Gstp1, H19, H2-Aa, H2-Ab1, H2-D1, H2-Eb1, H2-K1, H2-K2, H2-Q7, Hcfc1r1, Hdgf, Hif1a, Hspb8, Dap, Ifitm3, Igf2, Igkj1, Irgm2,
Itgav, Itgb1, Itm2a, Jund, Mpp1, Lamp1, Laptm5, Ldb3, Lgals1, Lgals3, Lgmn, Lilrb4b, Lmna, Lmo7, LOC674800, Lsp1, Ly6a, Ly6e, Lyz2, Macf1, Maged2, Map1lc3b, Map7d1, Mdh2, Mef2d,
Mfge8, Mgp, Midn, Mllt3, Mmp12, Mmp14, Mmp3, Mpeg1, Msn, Msrb1, Mt1, Mt2, Mt3, Mup7, Myadm, Mybph, Myh1, Myl4, Mylpf, Myod1, Myom2, Ndufa5, Ndufb5, Ndufv2, Nfic,
Nipsnap2, Npc2, Nras, Park7, Pdha1, Pdlim3, Peg3, Pfkm, Pgam2, Pgm2, Pkm, Plec, Plk3, Plp2, Pltp, Polr2l, Postn, Ppia, Ppic, Prnp, Psma3, Psma6, Psmc6, Ptms, Ptov1,
Ptp4a2, Pvalb, Pygm, Rasa4, Rbm3, Reep1, Reep5, Rhoc, Rpl18, Rpl19, Rpl27a, Rpl3, Rpl5, Rpl6, Rpl7, Rplp0, Rps10, Rps15a, Rps24, Rps27a, Rps28, Rps3a1, Rrad, Rsrp1, Rtn2,
Ryr1, S100a11, S100a13, S100a4, S100a6, Sat1, Scarb2, Serp1, Serpina3n, Serpinb6a, Spp1, Mup1, Slc25a4, Snx9, Sparc, Stbd1, Stmp1, Surf4, Sypl1, Sypl2, Timp1, Tmem165, Tmem176b, Tmem38b, Tmsb10,
Tmsb4x, Tnfaip2, Tnni1, Tnnt2, Lcp1, Tpi1, Tpt1, Tspo, Tuba1a, Tuba1b, Tuba1c, Tubb5, Tubb6, Txn1, Tyrobp, Ubb, Ube2n, Uqcc2, Uqcr10, Uqcrc2, Uqcrq, Vcl, Vcp, Vps4a, Xbp1,
Ybx1, Ywhaz, Zfp36l1

Down-regulated or lower (322):
Abcc9, Tuba8, Pxmp2, Rps5, Acyp1, Uqcc1, Hmgcl, Cycs, Scd1, Aifm1, Eci1, Ank, Mstn, Mgst1, Fh1, Sod1, Hk2, Timm17a, Ethe1, Hspa1l, Sdha, Adsl, Slc25a11, Gsk3a, Plac9,
Mrpl30, Mylk, Rab12, Fyttd1, Atp2a2, Plbd1, Mpc2, Bnip3, Aqp4, H2af-ps2, Cd164, Hspa9, Zfp94, Golph3, Ap4s1, Cul3, Myl3, Fmc1, Vegfb, Mir686, Glrx3, Ndufv1, Sar1a, Ckmt2, Hadh,
Dscaml1, Micos10, Nrdc, Plekhb2, Igfbp6, Jtb, Osbpl1a, Cyp2e1, Hba-a2, Ndufa13, Cox7a1, Abhd16a, Epn1, Tpd52l1, Lgalsl, Myh11, Ndufs5, Sptbn1, Eno3, Mrfap1, Rpl37a, Ppp2r5a, Cav1, Ube2b, Idh3a,
Fkbp4, Prdx1, Fxyd1, Tango2, Ivns1abp, Pla2g12a, Rps6ka2, Slmap, Apba3, Arfgef1, Acadl, Timm8b, Ppp1r3c, Acadm, Stim1, Nrap, Qki, Tnks2, Tnnc1, Cox6a2, Tab2, Ndufa11, Apod, Rnf11, Cib2,
Pkia, Glo1, Ankrd28, Oxct1, Ndufa8, Rpl8, Adss1, Ldha, Bpifa2, Ly6c1, Ghitm, Ndufs6, Mrps34, Mrps28, Isca1, Abcd3, Odc1, Prdx3, Kif1c, Nudt19, Myh14, Tlcd4, Cystm1, Mrps21, Nr1d2,
Higd2a, Dld, Tff1, Rab18, Adgrl1, Xpr1, Cd24a, Etfdh, Ppp1cc, Suclg1, Kdg4, Zbtb16, Ddt, Gpcpd1, Hbb-b1, Coq9, Ndufab1, Ywhag, Rab5if, Cmbl, Laptm4b, Dynlt1a, Cox5b, GM19491, Golm1,
Ndufs1, Rnaset2a, Marchf6, Rmnd5a, Sptssa, Sdhb, Ech1, Zcrb1, 2610042L04Rik, Ubc, Ei24, Pum2, Dnaja3, Pnpla2, Hadhb, Clip1, Ankrd2, Alas1, Acyp2, Inmt, Mtch2, Mrpl18, Pptc7, Dstn, Marchf5,
Casq1, Lrpprc, Myh3, Slc4a3, Tcea3, Atp1a2, Prdx5, Atp5f1e, Lsm14a, Ppm1a, Clip4, Tbx15, Cs, Twf2, Nnt, Ndufb10, Chchd3, Idh2, Pdk4, Mrto4, Mfn1, Tomm7, Gpx3, Smdt1, Uqcrc1,
Slc25a20, Smpdl3a, Rpl37, Ubl3, Ndufa6, Ppp1cb, Timp3, Lpin1, Nek7, Pdcd5, Atad1, Ugp2, Amot, Myh4, Rtraf, Rabac1, Timm13, Art3, Ndufb3, Lpl, Atp6v0b, Iars1, Rpl22l1, Cse1l, Ucp3,
Cox8b, Aqp1, Ube2d3, Hibadh, Rpl41, Ramp1, Ptp4a1, Rpl13, Phpt1, Echs1, H2bc4, Rac1, Eif1, Fabp3, Rab28, Gys1, Ncbp2as2, Bzw2, Ankrd40, Il15ra, Elob, Gstk1, Hspd1, Hspe1, Chpt1,
Svil, Rps7, Nop10, Ybx3, Trappc2l, Tmem126a, Ctsd, Tle5, Mlf1, Ss18l2, Mrpl51, Gsn, Psme4, Wfs1, Adcy2, Hsdl2, Etfa, Ndufb6, Coq10a, Sparcl1, Suclg2, Sucla2, Abcb4, Mb, Gaa,
GM19558, Mgst3, Uqcr11, Rpl7a, Erdr1x, Hsph1, Nampt, Ctnnb1, Cab39, Atp5mj, Csde1, Acta1, Acot13, Ltbp4, Scx, Myl2, Ndufa7, Ogdh, Hbb-b2, Sdhd, Ndufc1, Hba-a1, Idh3g, Mrpl4, Prdx6,
Slc41a1, Slc2a4, Rpl36, H1f2, Golga4, Mrpl34, Ccdc6, Phyh, Egln1, Rps3, Ndufb9, Ndufb8, Acsl1, Dlst, 2310061I04Rik, Spag7, Nrep, Stoml2, Lrrc58, Dock9, Hrc, Ap1ar
